Set: Olanzapine_NCI-H460
Species: Homo sapiens
Database: Harmonizome dataset Tahoe Therapeutics Tahoe 100M Perturbation Atlas
Description: Olanzapine perturbation in NCI-H460 cell line (Tahoe Therapeutics)
Set type: drug perturbation
Association: gene-drug perturbation associations by differential expression of gene following drug perturbation
Measurement: gene expression by RNA-seq

Increased expression (100):
PM20D1, PDE10A, CDH11, KYNU, DST, HSP90AA1, RGS2, HNRNPA2B1, COL8A1, VIM, PDE4D, RPS4X, RPS12, DYNC1H1, CTIF, SPTBN1, TRIO, SMOC1, HNRNPA1, ZSWIM6, COL5A2, ASPH, DOCK4, PDLIM5, ATP2B1,
PRKN, VCL, CRIM1, HSP90AB1, GRAMD1B, FLNA, NPM1, FMNL2, TGFBR1, RAB3B, SPOCK1, EFNA5, BASP1, MYH9, RPS3, DOCK5, MT2A, MAML3, ANTXR1, SH3KBP1, ADARB1, P3H2, FNDC3B, FLNB, HNRNPH1,
PTPN14, RAD51B, BDNF, ATXN1, APLP2, ACTN4, MSN, NEK7, RPL23, CALM1, SLC39A8, BCAR3, ITPK1, RPL9, IRS2, RPS17, PLEKHA5, NHSL1, CREB3L2, SNCA, EPB41L3, TNRC18, SFPQ, BMP6, TPM3,
RPL7, INTS6, RPL13A, GLCE, CACNA2D3, NCAPG2, PKM, HSPA8, PDE7B, BACE2, LDHA, NCOR2, KRT19, SPTAN1, CHD1, PTEN, PRELID2, WWTR1, MYO10, PCBP2, PTPRM, HSPD1, SEPTIN9, FLRT2, NFE2L1

Decreased expression (100):
CD55, GAPDH, HSP90B1, FN1, ADAMTS6, CYP1B1, TM4SF1, HSPA5, NAMPT, RPL35A, FNDC3A, IGFBP3, PLCB1, S100A6, S100A10, SPAG9, PDIA3, SEMA3A, HLA-B, STC1, IFIH1, TFPI2, RPS21, RPL34, WARS1,
RPLP1, ACTG1, P4HA1, UBC, SMYD3, CDH13, ELL2, RPS13, SCD, LRRFIP1, GBE1, IFIT3, ABL2, BMERB1, CANX, RPS6, ASH1L, TMSB4X, RPS23, SCN3A, ERC2, TENM3, RPL38, RBMS3, GNAS,
SLC7A2, LMAN1, BCAS3, NCKAP5, ABLIM1, SOX4, PTMA, RSAD2, CTSL, FOXC1, MAP3K20, SLC16A6, RABGEF1, RPS8, ITGBL1, RPL39, ZMYND8, AKR1C1, RYR2, CLIP1, TNFRSF19, ZC3HAV1, SEMA3D, RPLP0, TMX4,
NBEAL1, UNC5D, DDX60, RAB1A, RBPJ, AGAP1, KPNB1, CD99, TPM4, RPS27A, CALU, RPL8, EIF1, ENO1, CD44, IFIT2, IFI16, PPIB, CREB5, ITGA2, SRPK2, RPS15, ANKHD1, BNIP3, PJA2
